# A549 2-METHOXYESTRADIOL 100NM 24H

Organism: Homo sapiens
Source: Enrichr library Sciplex Drug Perturbation Signatures 2025
Set type: genes differentially expressed after treatment with a drug or compound
Resource: https://jaspar.elixir.no/

Up-regulated or higher (497):
ABCC1 ABCF1 ABHD3 ABTB3 ACIN1 ACLY ACSL3 ACTN1 ACTN4 ACTR2 ACYP2 ADI1 AFG2A AFTPH AGO2 AGPS AGR2 AKAP13 AKR1B1 AKR1B10 AKR1C1 AKR1C2 AKR1C3 ALDH1A1 ALDH3A1
ALDH3B1 ALDH7A1 ANKLE2 ANKRD28 ANTXR1 ANXA1 ANXA2 AP2M1 AP2S1 AP3D1 APBA2 APLP2 APRT ARHGAP17 ARID2 ARID4B ARL15 ARL4C ARL6IP5 ASAP1 ASH1L ATAD2 ATAD2B ATP13A3 ATP1B1
ATP2B1 ATP5MC2 ATP6AP2 ATP6V0E1 ATP6V1G1 ATP8B1 ATRAID ATXN7 BASP1 BAZ1B BBX BCAR3 BCAS1 BICC1 BMPR2 BRCA1 CA12 CALD1 CALU CAMKK2 CAP1 CAPN2 CAPZA2 CARHSP1 CASC3
CAVIN1 CBX5 CCDC88A CCT3 CCT4 CCT7 CD151 CD2AP CD63 CD81 CD99L2 CDC42 CDK1 CDR2 CELF1 CENPP CENPV CEP128 CHCHD3 CLASP1 CLDN3 CLIP1 CLIP2 CLPTM1 CLSTN1
CMIP CNOT1 CNTN1 COA1 COX8A CRTAP CSDE1 CST1 CST3 CTNNB1 CTPS1 CTSD CUEDC1 CUL3 CUTC CYB5B DCBLD1 DCBLD2 DCDC1 DCLK2 DDRGK1 DDX19A DHCR7 DHRS7B DLGAP3
DNAJC10 DNAJC2 DNM1 DPM2 DPP7 DPYSL2 DST DTL ECE1 ECPAS ECT2 EFCAB14 EGFR EIF1AX EIF3H EIF4G2 EIF6 ELF3 ENAH ENO1 EPHX1 ERC1 ETV4 EVA1C EYA4
EZR FADS2 FANCD2 FAT1 FAU FBN2 FBXL17 FBXL5 FBXO17 FBXO34 FGD6 FGFR1 FGL1 FLII FLNA FOXJ3 FXYD2 G3BP1 GALNT1 GALNT10 GALNT14 GALNT15 GAPDH GCNT2 GEN1
GGA3 GIGYF2 GIPC1 GLIS3 GLS2 GNB1 GNG12 GOT2 GPATCH4 GPC1 GPX2 GSPT1 GSTP1 GTF2I HECTD1 HERC1 HIBADH HIF1A HMGXB3 HNRNPA0 HNRNPH1 HPRT1 HRNR HSCB HSP90AA1
HSPA5 HSPBP1 HSPH1 HUWE1 IDE IFNAR2 IGFBP4 IGFBP6 IKBKB ING5 INVS IP6K2 IQCK ITGA6 ITSN1 JAG1 JKAMP JUP KDELR1 KDM2A KIDINS220 KIF14 KIF2A KIF5B KLF7
KRIT1 KRT8 KRT81 KTN1 L2HGDH LARP1 LASP1 LDHA LEMD3 LHFPL2 LLGL2 LMAN2 LONRF2 LPAR1 LPCAT3 LRCH3 LRIG1 LRP11 LRRC8A LTAP1 MACROD1 MAML3 MAP2K5 MAP3K21 MAPKAPK5
MARCHF3 MBD5 MCM3AP MDN1 MFSD6 MLLT10 MMUT MORC3 MORC4 MRPL12 MRPS23 MRTFA MTCL1 MUSK MVP MYL6 MYOF MYRF NAA50 NCKAP1 NDUFAF6 NDUFS1 NEDD4L NEDD9 NEIL3
NFAT5 NFIA NINL NOSTRIN NRCAM NRG1 NSD3 NT5C3A NT5C3B NUAK2 NUCB1 NUMA1 OGFOD3 OTULIN P3H4 PACSIN2 PARP4 PAWR PCCA PCED1B PDXK PDZD8 PEPD PHACTR4 PIR
PITPNB PKM PLCH1 PLEC PLOD2 PLXNB2 PMEPA1 POLK POLR1F PON3 PPCDC PPIL4 PPM1D PPP3CA PRDX5 PRIM2 PRKD2 PRMT1 PRR11 PRRC2C PSMA7 PTBP3 PTGES3 PTGS2 PTP4A2
PTPRS PUS7 PXDN PXMP2 PYGB QRICH1 QRSL1 RAB2A RAB33B RAB8B RAD51B RAI14 RBBP8 RBM10 RBM26 RBMS2 RBPMS REPS1 REV1 RFX7 RGS20 RHOBTB1 RHOG RHPN2 RNASE12
RNF24 RNF43 RPL13A RPL27A RPL31 RPL35 RPL38 RPL4 RPL7 RPLP0 RPS13 RRP36 RRP7A RSF1 RSU1 RTN3 S100A10 S100A11 S100A4 S100A6 S100PBP SAFB SAFB2 SCD SCFD1
SCFD2 SEC24A SECISBP2 SEMA3C SEPTIN7 SERPINE1 SF3B3 SGPP1 SH3D19 SHLD2 SHOC2 SIL1 SIPA1L3 SKIC3 SLC15A4 SLC25A13 SLC25A21 SLC38A9 SLC39A7 SLC52A2 SLC5A6 SLC7A11 SLC7A5 SLC7A7 SLF1
SLIT3 SMARCA1 SMG6 SMIM14 SMIM44 SND1 SNRNP70 SNRPA SNX8 SPATA6L SPATS2 SPINT2 SPTBN1 SQLE SRPK1 ST3GAL1 ST3GAL2 STAM2 STARD13 STAT6 STAU2 STX5 STX8 STYXL1 SULT2B1
SUSD1 SYNGR2 TAGLN2 TANC2 TAPBP TASOR2 TAX1BP1 TBC1D5 TCOF1 TENT2 TENT4B TFPI TIMM17B TK1 TKT TLE5 TMEM120B TMEM263 TMEM37 TMLHE TNFRSF21 TNPO1 TNRC18 TNS3 TNS4
TOMM20 TPI1 TPM1 TPM2 TPM3 TPM4 TPT1 TRAM1 TRIM66 TRIML2 TRIP12 TRPC4AP TSPAN14 TTC17 TUBB UBASH3B UBC UBE2D2 UBE2Z UBR4 UGDH UQCC1 USH1C VAC14 VCP
VDAC2 VDAC3 VHL VKORC1L1 VOPP1 VPS72 WDR72 WIPF1 WWTR1 XRN1 YWHAE YWHAZ ZCCHC7 ZFP30 ZMYM5 ZNF142 ZNF148 ZNF45 ZNF496 ZNF526 ZRANB3 ZZEF1

Down-regulated or lower (500):
MIS18BP1, IL18, APBB2, DOCK5, MAP3K20, ETNK1, AFF4, PSMF1, TOP6BL, FGG, JMJD1C, SYNCRIP, CERT1, FNDC3B, PHKA2, FAM177A1, SMYD3, ADGRG6, SH3PXD2A, NR4A1, SPAG9, WASF2, PM20D1, BICD1, ECHDC2,
FOXM1, MYO5C, EPRS1, SETX, SMARCC1, DCAF10, ZFYVE9, R3HDM1, MYO1E, DTNB, DARS1, PTPN12, SLC12A2, DAND5, LDHB, TMOD3, PCNX2, PLA2G4A, CEP95, TMCC1, SHANK2, NUP160, RHEB, PTPN2, NFIB,
LAMA5, VCL, DKK1, GCC2, ACACA, CREM, TTC7B, RANBP9, EXOC6B, ZNF638, PDE8A, OGA, MCU, PIK3CB, ANP32A, CHD3, SANBR, PPFIA1, CSNK2A2, GOLGA4, CFDP1, LRP6, PLEKHA6, AOPEP, RBMX,
TSG101, PIAS1, PURA, CTBP2, PDE10A, KPNA6, UNK, HSP90B1, CRTC3, FOXP1, YTHDF3, LITAF, PRKDC, VMP1, GFPT1, RPL6, ABCC2, THADA, RAB10, TJP1, LARP4, TRAF3, NT5C2, ERCC1, AKT3,
GPATCH8, HMGCS1, MBOAT2, EPC1, ACTG1, PBX1, RABGAP1L, SLC23A1, CLDN2, NBAS, RAB3GAP2, DEAF1, CORO2A, RILPL1, PHIP, IKBIP, DDX54, LRMDA, RBFOX2, SESTD1, BTG1, MYCBP2, CENPK, EPAS1, PARD3,
PHF21A, PUM2, SLC39A11, AQR, WAPL, MYO10, LIMCH1, NAP1L1, OSBPL8, CAMKMT, SUPT6H, CRIM1, TMC5, FDPS, MTCL2, ADD2, NSMCE2, RBBP4, PTPRM, MAPK6, ATRX, P4HB, CDKAL1, CMSS1, IGSF1,
SLC38A1, EFNA5, CD46, DCAF6, SAP130, CAMK2D, KANSL1, NOP58, FNBP4, YME1L1, FBXL20, ANKRD33B, SREBF2, KDM3B, LRBA, ADNP, POLR1A, ARHGAP21, AGAP1, FOSL1, STK32B, CAMSAP2, HERC4, RPL32, KMT2C,
IQGAP1, RPN1, SYNE2, RIOK3, ARHGAP1, ARID4A, FTL, RPL23A, THRB, FHIT, XPO1, LCORL, MAP3K13, NUP98, CYSTM1, BMPR1B, BABAM2, ITFG2, SHLD1, R3HDM2, FTO, RPLP1, KCTD3, HSD17B11, CSGALNACT1,
TCF20, BSG, PDIA3, AFF1, ZNRF3, PATJ, NIPBL, SLC2A3, FMNL2, FAM193A, SOS1, SPG11, BIRC6, ATRN, NUCB2, PAN3, GTF2F2, PCBP2, PCDHB16, DIS3L2, ITGA3, CHD1, PCNX1, RHOF, DDX17,
RNF213, THOC2, POTEF, DDOST, MCM8, MARCKS, TBK1, DAPK1, MITF, DOCK1, HELZ, USP32, ATP2A2, PRKCA, CSNK1D, KIFC3, NEK9, TMEM131, LPGAT1, PAPPA, XRN2, CP, TATDN1, THSD4, MKI67,
FN1, KPNA4, ZNF33A, PKN1, RANBP17, SAE1, PFKFB3, MYADM, MED14, OPHN1, UBE3C, TRA2B, MYO9A, CCDC91, METTL16, SPRED2, IPO7, USP36, TOP2A, DDB2, PDE7A, CPLX2, TOR1AIP2, TOP3A, MYO6,
HGD, TBL1X, AKAP9, WDR44, PPP2R2A, TRIO, ITGB1BP1, FBXW7, KMT2A, DCAF1, HNRNPC, ZNRF1, SLTM, RPL3, TMEM65, OLA1, MACROH2A1, IL6ST, PPP1R12B, LRRFIP2, ZNF839, SPIDR, RAP1B, KCNT2, MLH3,
UBR5, PCDH9, PDPR, OPA3, UNC13B, YEATS2, UBE2H, CACNG8, TAOK3, FAM107B, VPS13B, MAP2K2, SMAD5, WNK1, ETF1, PLA2R1, SCAMP2, ATL2, PRDX1, B4GALT5, ZBTB4, PALS2, ZBTB20, ABCC3, RPS27L,
POLR2B, DENND5A, KNL1, TAF1B, UBE2E1, MAP1B, DENND4C, GATAD2A, ZNF367, PPIA, TECPR2, INTS7, KLHL22, PPP6R2, CLINT1, GABPB1, IARS1, ARID1A, ZKSCAN1, RNASE3, RBFOX3, HSPA9, CNKSR2, VPS13C, BCAS3,
MUC5B, STRN3, ERC2, MAGI3, SSH2, C5, FAM13B, NPEPPS, MUC5AC, NF1, URI1, ZFHX3, NR3C1, PRMT7, GLG1, SEMA4B, TTC28, MICU1, RPL12, DCLRE1C, TESC, KDM5A, SRSF4, CCDC57, ERICH1,
GOLGB1, FANCC, UIMC1, MED13, NMT1, CPT1A, NPAS2, RNF34, NSD1, TXNRD1, SINHCAF, POLA1, ERRFI1, ACBD6, GSK3B, STK39, MAPK8, SRPK2, NEMF, DNAJC5, SVIL, PHLPP1, LSM14A, KHDC4, RRBP1,
ERCC6L2, GART, WWOX, PPIG, PALLD, PDE4D, BRD10, DPYD, RTCB, DIAPH2, SLC38A2, AVL9, FSD1L, BRCA2, PPP1R12A, MGLL, MYO9B, KYNU, ZSWIM6, PRDM2, BUB1, NCOA3, PKN2, NDUFS4, SIN3A,
EEF1D, VPS41, NCOR2, ZFP36L2, PLCB1, STK24, CNTNAP3B, GRAMD1A, ICE2, IGF2BP3, NBR1, RBM6, USP47, N4BP2L2, RGS17, AGPAT5, RSL1D1, KDM6A, BUD23, CHST11, SPATS2L, NFE2L2, PRKRIP1, CUX1, EXOC4,
RPSA, RPL30, BRD4, PDE8B, RPS18, EML4, COG5, CEMIP2, SENP6, GOLPH3L, HERC2, ANKFY1, GOLM1, PRC1, MNAT1, EGLN1, HEATR1, PSD3, PLD5, PAPOLA, MKLN1, CAMK1D, RB1CC1, HOMER2, PRKCSH,
THEM4, UNC13A, ANXA4, KIF13B, RNF38, ARHGAP5, MIA3, ENOSF1, ARHGAP26, SMC6, ELF2, ITGB5, PDIA4, GNAQ, GPCPD1, NQO1, AP2B1, NRDC, SF3B1, PUM3, PPP2R5E, SLC35D2, TAOK1, CAB39, RARS1
